# Mosapride-2000 mg/kg in CMC-Rat-Intestine-5d

Organism: Rattus norvegicus
Source: Enrichr library DrugMatrix
Set type: genes differentially expressed in rat or human cells and tissues after a compound
Resource: https://ntp.niehs.nih.gov/drugmatrix/

Up-regulated or higher (299):
Acox1, Acp5, Acta2, Acy1, Adh1c, Agpat1, Ak3, Akr1a1, Akr1b15, Akr7a3, Akt1, Amigo3, Anapc5, Anpep, Anxa5, Ap2m1, Apobec1, Arap1, Arf4, Arfgap3, Arl8b, Atad3a, Atosb, Atp1b1, Atp2b1,
Atp5f1d, Atp5mc1, Atp5mc2, Atp5pb, Bcas1, Bpnt1, Bsg, C1qb, C1qbp, C1qc, Calm2, Calm3, Camk2b, Canx, Ccdc47, Ccnd2, Cd63, Cdc42, Cdh17, Cdv3l1, Cela1, Cfl1, Cideb, Cipc, Cisd3,
Cldn3, Cldn7, Clps, Cltc, Cmpk1, Cndp1, Cnn1, Coa5, Col4a1, Col6a1, Copa, Copb2, Cox5a, Cpa1, Cpb1, Cpt1a, Cs, Csrp1, Ctsc, Cuta, Cyb5a, Cyb5b, Cycs, Cyp17a1, Cyp3a9,
Dazap1, Dcn, Dgat1, Dgat2, Dohh, Dpp4, Dsp, Dstn, Dynll1, Dyrk2, Eef2, Eif4e2, Eif4ebp1, ELA2, Emc10, Enpep, Epcam, Ephx1, Eps8, Eps8l2, Esd, Etf1, Ethe1, Etnk1, Ezr,
Fat1, Fblim1, Fbxw11, Fem1b, Fh, Fhl1, Fth1, Furin, Gars1, Gda, Ggh, Gne, Golga7, Gp2, Gpx2, Gsta2, Gstp1, Gstt3, Hadh, Hcfc1r1, Herpud1, Hipk1, Hmga2, Hmox1, Hprt1,
Hsd17b2, Hspa5, Hspb6, Htra1, Ifngr1, Igfbp3, Igfbp5, Inpp5a, Inpp5b, Itprid2, Ivns1abp, Kcna2, Kdelr2, Klf4, Lad1, Lamtor1, Ldha, Ldhal1, Lgals3, LOC120101643, LOC366772, Lrpprc, Ltbp4, Lypla2, Map2k1,
Mapk6, Mavs, Mcrip2, Mdh2, Micos10, Mif, Minpp1, Mpnd, Mpp1, Mrpl17, Msmo1, Muc17, Myadm, Myh9, Myo9b, Ndrg1, Ndufa3, Ndufb10, Ndufs7, Nedd4, Nek6, Nek9, Nherf1, Nme2, Nomo1,
Npm1, Nqo1, Ola1, Oxa1l, P4hb, Pabir1, Papss2, Pcbp1, Pdia3, Pdia4, Pdlim1, Pgam1, Pgk1, Pigr, Pla2g1b, Plac8, Plec, Plin3, Plpp2, Pmm2, Pnpla2, Ppp1r1b, Ppp2ca, Ppp2r1b, Ppp2r5c,
Ppp3r1, Prdx1, Prkar2a, Psma1, Psma4, Psme2, Ptgr1, Rab5if, Rack1, Reep6, Retsat, RGD1564906, Rhog, Rnasek, Rnf5, Rpl10, Rpl10a, Rpl29, Rpl32, Rps11, Rps20, Rps8, Rraga, S100g, Sc5d,
Sctr, Sdcbp, Sdhb, Sec11a, Sec31a, Secisbp2l, Serp1, Sft2d2, Sgta, Slc13a2, Slc22a18, Slc25a3, Slc25a45, Slc3a2, Slc40a1, Slc4a4, Slc50a1, Slc5a1, Slc6a8, Smad5, Snx3, Sod1, Sparc, Spcs3, Sptbn1,
Src, Srsf5, Ssr2, Stap2, Stt3b, Sult2b1, Sycn, Tagln, Tagln2, Taldo1, Tardbp, Tff1, Tfg, Tgfbr1, Tln1, Tm4sf4, Tmbim6, Tmed10, Tmed2, Tmed9, Tmem176a, Tmem97, Tns1, Tpm4, Tppp3,
Tpt1, Trak1, Trim2, Trim28, Trpv6, Tsen34, Tspan3, Tspan8, Ttn, Tuba1b, Tubb4b, Tubb5, Ucp2, Ugdh, UGT1A6, Ugt2b7, Unc45a, Usp14, Vdac2, Wbp2, Wsb2, Ywhah, Zfp36, Zg16

Down-regulated or lower (301):
RT1-Da, Acss2, Khk, RT1-DMb, LOC494529, Adam15, Cdc50b, Mrps23, Ciao2a, Timm10, Psme1, Gnb1, Ppie, Akap4, Pkig, Cisd1, Gbe1, Tnc, Nptxr, Mpdu1, Pdcd2, Glul, Sub1, H2az2, Auh,
Coprs, Fbxl3, Tbca, Krcc1, Cnih4, Timm8a1, Rdm1, Rbp1, Cox7a2l, Ndufb8, Cdc50a, Rexo2, Araf, Tmem147, Pisd, Rhoc, Slpi, Glod5, Acadl, Pecr, Btf3, Guk1, C1h9orf85, Tmem14c, Cmbl,
Ccdc22, Slc12a2, RGD1561181, Psmd12, Ifit1, Mgat3, Anapc15, Rpp14, Psma6, Atp5po, Gmfg, Skap2, Vps36, Mrpl15, Txnip, Dram2, Pop5, Tm9sf2, Aldh3a2, Tmem208, Anapc11, Ephx2, Rps10, Vamp5, Ptpn18,
Vps29, Chchd3, Mrpl9, Aldh18a1, Selenoh, Psmb3, Pcf11, Ybx3, Ankrd10, Rps17, Pmpca, Ranbp9, Actl6a, Cstb, Cox14, Commd6, S100a10, Cib1, Mvd, Sertad1, Rps19, Haus8, Arpc1a, Ccdc12, Ythdf3,
Stmn1, Pttg1ip, Mrps35, Use1, Fbl, Sec23a, Sar1b, Rps6, Prr14, Ntmt1, Tacr1, Arf5, Sparcl1, Tmpo, Tmem11, Tmlhe, Dph3, Pitpnb, Tlnrd1, Prpf4b, Si, Ube2j2, Lamtor2, Aamdc, Kifc1,
Crb3, Ada, Rpl6, Slc9a3, Psmb4, Luc7l2, S100a16, Psmb7, Slco2b1, C18h18orf32, C1h11orf58, Atp6v0b, Eif2s2, Prr13, Hspe1, Dapk1, Cd53, Fgf9, Ptpn6, Brox, Hopx, Rrm1, Fabp1, Ube2l6, Rpl39,
Spc24, Slc35b3, Hrg, Coxfa4l3, Usp3, Apoa1, Tbpl1, Capn15, Calml4, Atp5mc3, Cnp, Sdhd, Rps7-ps20, Glycam1, Popdc2, Gk, Wdr1, Mrpl43, Lyz2, Ube2b, Selenow, Cops4, Ccdc126, Tmem256, Map4k3,
Polr2g, Tpm2, Cox7b, Rab17, Cul3, G3bp2, Tmem50a, Tyrobp, Dus1l, Ankrd13c, Ran, Myh11, Yrdc, Nubp1, Cyp3a18, Adss2, Mrpl28, Chmp5, Memo1, Vps51, Nsun2, Cct2, Eif2s1, Brk1, Nfe2l2,
Hnrnpm, Emc2, Cxcl12, Paxx, Med21, Rpl23, Mrpl32, Rpl21, Itpa, Pgcka1, Mmp2, Upp1, Scn4a, Cggbp1, Puf60, Zfp707l1, Txndc12, Dnajc15, Dmac1, Rps3a, Pnrc2, Amfr, Ddx27, Inhbe, Hdac1,
Bst1, Arhgdib, Psmd13, Dennd6a, Ubl3, Fcgrt, Lyar, Psma5, Immt, Zfp219, Rpl13a, S100a13, Plekhf1, Selenop, Babam2, Cops9, Rbbp7, Samd9, Eif3g, Hspa8, Txn1, Mag, Naxe, Sert1, Mrps33,
Prps1, Macrod1, Ppp1ca, Ltap1, Polr1h, Psmb10, Dnpep, Fmc1, Phb2, Ncbp1, Zfand6, Mgst1, Zc3h15-ps3, Prkci, Acsl3, Acaa2, Laptm4b, Grpel1, Pfdn5, Trap1, Selenof, Rpl35a, Cope, Baz1a, Rhoa,
Il16, Rnpep, Uqcc2, Adora3, Oas1k, Kgd4, Eef1b2, Ccdc59, Timcc, Pdcd6ip, Tmem223, Clk4, Mrpl53, Serf2, Cfap20, Atg12, Baat, Nlgn2, Cnn3, Mgmt, Jchain, Flna, Otud4, Etfb, Mrpl41,
Rassf5
